Gene list: BRD-K29547381
Species: Homo sapiens
Database: Harmonizome dataset LINCS L1000 CMAP Chemical Perturbation Consensus Signatures
Set type: small molecule perturbation
Association: gene-small molecule associations by differential expression of gene following small molecule perturbation
Measurement: gene expression by L1000 assay

Increased expression (177):
INTS11, ZBTB7A, CELF2, AP3D1, TLE1, ABCA2, KCNAB2, POMGNT1, FLT1, TMEM184B, KLF13, NOP2, SCLY, MZB1, MICAL1, PLK2, PRR5, ANKRD11, INAVA, AGRN, CDH4, CARD10, CDC42BPA, RUNX1T1, SPINT1,
DNAJB2, PRKD2, PWWP3A, TRIM62, POLRMT, SLC52A2, MYOG, VAMP2, CAPRIN2, SLC17A1, RGS5, MKNK2, LRRK1, MARK4, ZNF444, RTN2, LAS1L, SLC75A1, NARS1, MAP2K2, WBP2, THAP4, CEP72, RNF44, MFHAS1,
DMAC2, RNPS1, CSNK1G2, TAF6, CACTIN, SHFL, KIAA0930, P2RX1, MBOAT7, CAVIN3, KLF7, RAP1GAP2, NOC2L, CD93, KBTBD11, FKBP11, ACTN4, REXO4, RBPMS, PTCD1, PLOD3, LGALS3BP, MLF2, KCNK12, PDGFA,
SCARF1, PGBD5, AJAP1, CHRNA1, PARP6, EDNRB, KCNB1, EFHD2, TRIM8, NAT9, TMEM94, ITGA3, PSMC5, ZZEF1, TGFB1I1, EPB41L3, REXO2, EPS15L1, DPP4, PTK2, MTA1, MAST2, INTS13, UGT2A3, GATAD2A,
CDC42EP1, DDX42, DNMT3B, TBC1D9B, MYH9, SLC38A10, OLFML2A, SLC6A12, NCDN, RNF220, RPAP1, CASKIN2, GDPD5, NCLN, ADGRE2, RAB3B, SH3BP4, TCF20, GALNT6, MAN1B1, BTBD2, MYG1, NRIP2, SEMA3F, STRN4,
CIC, ABCB1, EGLN2, TNFRSF17, CSNK1E, IRF3, KLC2, PLXNC1, LTBR, EFNB2, AKT3, FNBP1, TMCC1, PITPNA, MAN2A2, TSPAN4, RPH3A, SLC38A1, CTNNBL1, IL1B, CCL11, URB2, PXN, SLC22A13, GPR4,
FOXO3, PPP1R15A, OSBPL10, SNAPC4, BCL2L1, OAS3, THSD4, FTSJ3, LDB2, CCKBR, PIAS4, MACF1, TRPM3, B3GAT3, ITGB4, UBE2J1, IL12RB2, SHARPIN, MAP7D1, CACNB3, CNOT3, SH2B2, DENND3, PGAP2, TEK,
PFKM, LILRA1

Decreased expression (230):
SDHC, RPA2, PSMB1, ZBTB14, SS18L2, RNF7, COQ3, MRS2, LSM1, NRAS, ZNHIT3, MED28, SNX13, PRDM13, TMEM14B, COXFA4, LARP7, PSMC6, CYP20A1, NCBP2, DNALI1, SNRPG, CHCHD2, OXSM, CAPZA2,
DLL3, TMEM168, PYGO1, HAUS4, LSM3, BZW1, PRRX1, DYNLT1, HS3ST1, ING2, DLX5, COA1, SNX2, ATG5, ZFP37, HSBP1, S100A4, ARNT, TM2D1, PRKAG1, KLHL7, RHEBP1, NAPG, PDCD2, ADK,
TGDS, PPP1R2, GPD2, NFU1, RANBP9, USP39, NDUFB5, ABT1, KLHL12, THAP1, PSMA6, CDKAL1, PFDN5, COPS4, PHEX, ICA1, IBSP, MARCHF5, MBIP, MAD2L1, DCLRE1A, POU4F1, ACYP2, METTL18, ARPC5,
SLC25A20, GCHFR, ITGAE, IRAK4, MPC2, DEK, SCRG1, MPC1, WTAP, SLC35A1, TPD52L1, GEMIN2, CDKN2C, VAMP4, VBP1, ZDHHC4, PPIH, RNF146, HCCS, ATP6V1F, MOB4, GSTO1, PEX19, ZNF226, S100A13,
GTF2H5, GSTM3, POP4, LMBRD1, PLP2, TRAPPC2L, NDUFB2, UFSP2, ASCC1, SLC30A5, MTCH2, VPS26C, LANCL2, RAN, STAM2, MAD2L1BP, PAX9, SETMAR, GMNN, LAMTOR3, ELP3, EZH2, VAPB, CHMP2B, BIRC5,
PEX13, RIT1, HAMP, CGGBP1, NDUFV2, RCN2, DPY19L1P1, EAPP, GRIK2, HDDC2, FGGY, ITGB3BP, RPA3, DLGAP1, MRPL35, ITGA10, VSIG4, MYNN, RNF141, CKS1B, GMFB, DUSP14, NDUFS4, NDUFAB1, TMEM70,
TAF12, ARL1, LAMTOR5, MMADHC, F3, TOR1AIP1, BCAS2, MRTFB, HERC2P3, ZFYVE21, SELENOT, CDC5L, NIPSNAP2, DNAJC8, PPA2, CRYL1, DECR1, DONSON, ANTXR1, TINF2, HMGN1, BAG4, CCNT2, MAT2B, SDC2,
PPP2R3C, DUSP21, UBE2V2, RYK, SLC25A24, TWSG1, PPP1R8, UBE2W, KANSL2, HLA-DMB, UAP1, CYBRD1, SPTSSA, SPA17, RNASE1, SIRPG, IFT56, VPS45, MARCHF7, ADAMTS2, CTLA4, UBE2D4, FRG1, USP1, MARCHF1,
MAP2K6, TRMT5, CENPN, NUBP1, CCT6B, SAP30, TSPAN3, ATP12A, POLB, ACOT13, LAGE3, COPZ2, ABHD5, RBX1, DAZAP2, KRCC1, TRNAU1AP, FOLR2, NTRK2, PSMA2, RWDD2A, ID2, BPNT2, ACTR10, ELSPBP1,
SLC39A9, ANAPC10, PEX12, PIGH, MSR1
